CRCGN014_HEPG2_3H:H24
Homo sapiens, Harmonizome dataset Carcinogenome Chemical Perturbation Carcinogenicity Signatures

(3r,4r,5r,13ar,13br)-4,5-dihydroxy-3,4,5-trimethyl-4,5,8,10,12,13,13a,13b-octahydro-2h-[1,6]dioxacycloundecino[2,3,4-gh]pyrrolizine-2,6(3h)-dione 21.24 um perturbation at 3 h in HEPG2 (Carcinogenome)

Set type: small molecule perturbation
Association: gene-small molecule perturbation associations by differential expression of gene following small molecule perturbation
Measurement: gene expression by L1000 assay

Increased expression (1000):
LOXL1, OXCT1, BACE2, ADGRE5, E2F2, GNAI1, INPP4B, CBR1, FCHO1, HPRT1, DYRK3, CBR3, DDX10, CCDC85B, EAPP, EDN1, TGFB3, ETS1, ABCC5, CCL2, SPAG7, PARP1, KIT, RRS1, SLC25A13,
BTK, PTPN6, ABCB6, MSRA, GSTZ1, NFATC4, NFKBIE, PRKCH, ETV1, CYCS, CPLANE2, HSF4, CHMP6, GATA3, CEND1, ZCWPW1, HLA-DMA, RAX, TICAM1, COL4A1, HOXA10, PTGS2, ATP2A3, NLRP4, GUCA1B,
RNF122, KCNC1, NDOR1, LYN, AMDHD2, NXPH3, FKBP6, PLD2, OSBP2, CASK, NPY4R2, IGHMBP2, C2CD2, ARHGAP4, POLD4, PRAF2, NR1H2, PFKL, ST3GAL5, SLC5A2, CSK, PRRG3, PITX3, SLC6A13, GTF2E2,
TOM1L2, ABCF1, GJA8, RDH5, GPR27, B3GNT4, GJC2, PDCD1, GPT, MELK, SPATA31A3, PNMA3, ANGPTL2, SLC6A12, RASAL1, ANKRD34C, GLI2, OXCT2, HERC6, SNAP25, CREB3L1, SLC12A9, GJA3, TREML2, SEMA7A,
PRB2, HOXC5, MEST, PGRMC1, ASIC4, YBX2, ADM2, PLSCR1, PWP2, TMEM248, ING4, AFF3, EVX1, PRDM8, DHX29, ARHGEF16, ACR, KIAA0513, EMC10, AQP6, PRDM5, ASXL2, CRTC1, ADRB2, IL13,
UCN, SPMAP2, FOS, PLCH2, EPHB2, ADAMTS7, LDHB, TEX10, UNC5C, MUC5AC, HDAC11, CCDC70, BAG3, KCNH4, TBCEL, HMX1, DEPDC5, MBOAT7, PTPRN, HSPA1A, LOC100652777, PRKCE, ELL, AFTPH, CEMP1,
PDE6A, PRLH, PEAK1, GUCY2F, SIRT6, DLK2, NFATC1, UNC5B, MRPL19, GPR132, KCTD17, FAM53B, CAPN11, WDTC1, DHDDS, NGB, AMHR2, LOC102723996, ATP6V1D, LOC124906280, VRTN, NLRP1, RFX1, P2RX6, EML2,
FGF6, LMTK1, ACBD4, MUC3B, NR3C1, KIF5C, CHERP, NOTCH1, HOXB1, AGPAT1, IL4R, DOC2B, RASSF9, TCF15, DGKQ, ACTL7A, HRH3, CASS4, TEC, SLC5A5, POM121L2, BCORL1, SLC14A1, RFPL3, GPRIN2,
TRAPPC6A, MAMLD1, DNM1L, DUX4, WNT5B, CES3, NUDT18, PCDHGA9, CAMK2B, COL14A1, MMP2, RARG, ERBB4, TUBA8, OR5I1, SH3BP1, HOXB8, MNMIP1, ADAM20, TSPO2, CHRNG, TEX28, ZNF76, RWDD2B, PAX8,
TPSG1, GPR68, PPARG, CARMIL1, BARX1, CCDC9, HOOK2, DRP2, RFNG, XDH, LRRC32, POU2F2, PRRX2, CACNA1B, KREMEN2, RXYLT1, SNCB, PTP4A3, RFPL2, CXCR4, CBL, AQP7, BMP15, HHLA1, PSPN,
PRKCG, PRRC2A, HCFC1, SLC10A1, TLE6, KAT6B, CENPO, CIC, JPH2, S1PR4, INSIG1, RALGDS, CEACAM4, GPR20, NR4A1, PGLYRP1, GRK1, PRDM11, DYSF, ADAM11, LGR4, SPTB, IL12A, REM1, PTH2R,
CASR, CFAP410, CAPN1, PHEX, DIO3, CDIP1, BCL7A, SORBS3, CHRNA6, DAGLA, TRPM2, PDE7B, MAP3K10, GAGE1, IL25, HROB, CCNP, SLC22A14, PLA2G6, NXPH4, PCNT, UNC93B1, THBS4, AKAP3, IL3RA,
ODAD2, PHKG2, PRSS50, FOXH1, PICK1, CT55, BMP3, KDM5A, WDR4, CETN1, GPRIN1, FOXN1, OR7A17, PPP2R5B, STAMBP, CLASRP, EVC, OVOL3, ARMCX2, GABRB2, UST, VILL, LMTK2, BORCS6, RAB27B,
MYOF, HR, NRIP2, TAS2R13, CELF3, SLC16A8, TRPV4, AQP5, FRS3, IRGC, CAMKV, ODF1, ARHGDIG, ADCYAP1, DYRK1B, HLA-DOA, QPCTL, NOX5, DNAAF8, PDGFRB, SYTL2, OGFRL1, COMP, SNX7, SMC4,
INO80D, GRIN2D, LYL1, PCDHGB5, EDN2, ZNF528, GLT8D2, DUSP28, NSD1, KCNK1, TBX4, SLC6A7, HTR1B, SCRT1, CLBA1, ACSM2A, PARD6A, SLC22A2, HCN4, NKX2-8, OR10J1, ADAM29, SLC26A1, FGF16, ACRV1,
PAX9, GIPR, GJA5, PTCRA, PHF13, LOC122526780, GBX1, MAP7, TFF2, AMN, OGN, DRD2, HIC1, CCNG2, PCDHGA11, ATP8B2, S1PR5, SQOR, JADE2, FLRT1, TMEM223, SDHB, CD79B, PRB4, LALBA,
VWA7, TULP1, LGI2, MFAP4, CACNG2, AGAP2, RCVRN, TUT1, TNMD, TEX13A, SERPINB7, MEIS2, ADAM30, CIITA, KLHL11, IQSEC3, TLR3, APOL5, SHCBP1L, GFRA4, GAS6, SLC30A3, KISS1, LOC124903372, ERN2,
UTRN, CRYGA, SPRED2, CHRM5, MMP17, NECAB2, ZMYM3, PLSCR2, ALX4, EMCN, STIMATE, N4BP3, CHD6, GRIK3, BICDL1, TRAPPC10, PPP6R1, CCIN, SMG6, TBKBP1, CDH20, ABCA7, FBXO7, RBP3, ANKS1B,
PGLYRP4, PTPN21, GPX7, INPP5J, BMP8B, VPREB3, ERCC6, GK2, WDR25, BSN, KERA, STXBP1, ZBTB7B, TMEM143, SEMA6B, FABP6, PTGER1, WDR62, HCN2, CTSO, KCNQ4, PDZD7, LHX3, PPIL6, FBXO34,
SOX3, EFNA2, PADI1, TMEM151B, HHAT, MRLN, FUT2, PIK3R2, SNTG2, CYTH4, B3GALT5, PDE1B, KRTAP5-3, MYBPH, SOX21, GALNT8, SLC27A3, LOC107985101, VIPAS39, KIF17, CA5B, NOTCH3, STK11, GPR162, TCP11,
RBMY1J, ENOPH1, ATP6V0A1, CLDN9, CDX4, SSTR4, CALCOCO1, SLC9A1, PRND, TAF1, LTBP4, CLIP3, MECOM, HPSE2, IKZF2, MROH7, USP11, DEPP1, STK10, MAGEH1, RTEL1, GATA1, RAB3A, ATP10A, ARSA,
CA7, YPEL5, SCN10A, TRIM11, AEBP1, HSD17B14, CLDN15, NHLH1, KCNJ9, TRMT61A, TREX2, ATG2B, TPSAB1, ADGRB1, IKZF4, OR1G1, GPRC5D, APOL1, USP29, FAT2, GRM4, TSSK1B, CHAC1, SLC28A3, SMC6,
SAP25, SEPTIN4, OXT, NKX2-5, POU6F2, ATP10D, RAB3IL1, ALX3, CCDC177, CCDC82, DDX4, CLCN7, ADPRH, CD180, LRCH4, NCR1, BUB1B-PAK6, TEF, GPR173, PRR3, CHRNA4, ARVCF, AANAT, SPI1, SLC7A4,
MAGEL2, TYW1, SYT2, TPSD1, SCD5, SHOX, DPF1, CHRNA2, PLA2G4B, PRDM16, SIL1, KCNE2, INKA2, MAPK4, CNTFR, SGSM3, GHR, TREH, CHRNB2, MAPK8IP3, ZNF385D, ASB4, CAMTA2, DOK3, GDF9,
ABHD8, TRIM10, DDX60, PRDM12, CLCN1, PFKFB1, SLC6A11, UTY, COL16A1, GPR85, H4C7, KCNA10, CLCN6, GALR3, MEF2B, OR1E2, CLINT1, GHRHR, EPHX3, DIP2C, POMC, INPP5K, GALR2, NRDE2, CSDC2,
YIF1B, MXD3, NECTIN1, GPR137, RRP1B, KDM5D, SEMA6C, ATP2C1, GABRQ, ANKRD7, CLEC10A, EGFL6, LOX, COL18A1, KCNS1, GRIN2B, CACNA1A, TMEM40, CHRDL1, RAP1GAP, PLA2G3, ST18, HLCS, CSN1S1, DGKI,
MUC1, CNNM1, ZNF215, CARD14, GLP1R, LRRC3, LTB4R, FOXE3, CLDN14, OCA2, FAAP20, IFI27, LGALS13, MEPCE, TLL2, KCNC4, MORN1, ZNF821, MTA1, KLHL22, GABRR2, KCNJ6, CRISP2, GHSR, RPS3,
KLF3, DOP1B, SHBG, TTC21B, SLC35F6, CNTN2, OMD, LHX5, ADAP1, GLI1, SLC22A11, TMEM260, JCAD, MTNR1B, PSG11, ACVR2B, CCDC134, NUDCD3, MPIG6B, MAST3, PTGIR, PRH1-TAS2R14, CIBAR1, MLLT1, DSCAM,
POT1, MCF2, JAM2, SSX5, MYH13, ITGA7, RSU1, CFHR5, TMEM59L, ABCA4, AFF4, PRAMEF13, NEO1, ARHGAP24, SEC14L4, PRAMEF12, ADRA1A, GPR3, FGF18, LFNG, CRKL, OPRL1, TAS2R4, GET1, CPNE6,
LBX1, ABCD1, HSFX2, SAMD4B, DNASE1L2, HTR5A, ZPBP, ADAMTS2, ZC4H2, MATN1, SHH, EPS8L1, GABRR1, MIIP, GNAT3, SACK1E, PACS2, CAPN9, DIPK2B, SCN2B, DDX54, RNASE12, SPIB, CCN4, CA14,
TMPRSS5, STON1-GTF2A1L, APBA1, AGPAT3, PIGU, CLEC4E, LCOR, GALNT12, BMP4, SSTR1, PML, GDAP2, GRPR, FAM90A1, LHX1, ADAM22, KLK14, MAGEB3, TM7SF2, TGM5, FGD1, PTPRN2, CPNE7, SLC35C1, IL36A,
COL11A2, F2RL2, KCNJ15, GSTT4, KRT35, PHKG1, MYLK, LRRK1, ZBTB35, RIPOR1, CRHR2, SPATA7, ARHGEF15, KCNQ3, HLA-DMB, ATOH1, CBX7, TDRD12, MORC3, PLIN1, RNASEL, PDE11A, AIRE, AOC1, KIAA1614,
MC1R, ADTRP, POU3F3, MICU1, ROBO3, ZNF365, COL6A1, HOXD3, PAX2, ECHDC1, LOC107987479, SSTR3, RPP38, RNF186, SH2B1, MTG1, CLDN17, AARS1, CCKAR, MYH14, DCUN1D4, B3GALT4, CGRRF1, BMP10, KRT34,
PYHIN1, BMP1, SPTBN4, FXYD1, VAV3, CHMP1B, ZC3H14, ERN1, KCNA1, EHMT1, PAGE4, PACS1, TBL1Y, TNFAIP2, PSORS1C1, ARHGEF12, TRPC7, TBC1D3G, CXCR2, EPHA2, SLC22A13, SEMA4A, PROP1, BARX2, OSBPL7,
ZNF219, CNNM2, STAT6, ATP8B3, PPP1R13B, AVPR1B, LRP10, OR3A3, SATB1, PLAGL1, MINDY3, GNG13, STXBP2, ATOSB, OSGEPL1, PFKP, SLC13A4, DKKL1, INSRR, ARMCX1, GNAL, GEMIN7, ZFY, FRMPD4, PER3,
CENPC, OR3A2, LSP1, TRANK1, TNN, OR10H2, CHRND, CHRM2, FMOD, LYRM9, MYH15, DCHS2, RDH11, GDF5, E2F4, FNDC8, BAZ2B, IL22, PAX5, NIPAL2, TNK2, ELAC2, UBQLN3, KDM4D, SH3YL1,
TSSK2, CYTH3, TRPM6, RNPEPL1, TRIM62, TP73, OR2H1, ATXN7L1, PINK1, NTSR2, NCF1, DEPTOR, FAM246A, PPP1R2C, TTC1, INPP4A, TSKS, RECQL5, CACNA1E, INSL6, DNAJA4, CCKBR, CABIN1, KCNAB1, NPFF,
PLCD1, HBA1, HOXA11, UGT8, SLC9A5, SRI, ZDHHC11B, EP400, RELB, RUNDC3A, NEURL1, MLH3, SYNGR4, NID2, ZDHHC13, ALOX5, PLCL2, APOBEC3F, ASB6, MISP, MSANTD2, HPS1, DNAJB5, EML1, STYK1,
OR1D4, KRTAP5-2, SHC2, SNX19, NFKB1, CD37, ZBTB17, TACR3, CRYGB, ASIC3, RABEP2, CDY1, CTBP2, PDHA2, ARHGAP44, NDST3, COLQ, BCL2L14, ARHGEF38, IRF5, DGKA, ASCL3, CSGALNACT1, IPO8, CPEB1,
KRT32, CNN1, DHRS12, MYBPC3, WFDC2, CABP1, GABRD, ZNF221, SLC6A3, ENTHD1, SLC6A16, CATSPERZ, GTF3C5, ADCY10, SLCO5A1, PRRX1, MTNR1A, PADI3, SOX30, KDM6B, PCDHA3, HIP1R, SLC2A4, ANKRD17, ORAI3

Decreased expression (653):
FAIM, GTPBP8, CCNB1, NGRN, YTHDF1, BLMH, BNIP3L, ADI1, TSEN2, TCEAL4, NUP85, DAG1, PMM2, FGFR4, IARS2, HYOU1, LDHD, CAB39, RPIA, ICAM3, ALDOC, PRKCD, SLC35B1, ASAH1, AKR7A2,
ASCC3, TXLNA, TXNL4B, TRAP1, GOLT1B, PGAM4, HSD17B10, PRPF4, PUF60, PSMF1, STK25, SLC7A5, DRAP1, PCNA, BDH1, CASP7, CCDC86, EML3, MAP3K4, CDKN1B, HEATR3, PIPOX, STMN1, NRIP1, PSMD10,
PACSIN3, B4GAT1, CTSL, RALA, TOMM70, ST6GALNAC2, UBE3C, MRPS7, MICALL1, CHI3L2, BTBD1, FAT1, SAP30BP, PRR7, SSR1, ARID5B, PDIA5, MACROD1, PPT1, PRPF19, G3BP1, WDR82, ZNF274, TIMM9, POLR2G,
SDHC, GTF2E1, APH1A, NUP62, CASP3, MRPL58, LGMN, ANKRD10, HSPE1, DHX40, HSBP1, POLR2I, ATF6, CDC20, POLR3F, SKIC2, POGK, TBCB, TMED9, JMJD6, PCCB, TERT, CCNA1, IFRD2, MRPS2,
ACOT9, ZNF586, UGDH, GNL3, ZDHHC6, HMOX1, MRPS16, UBE2A, BPHL, PECR, CDK1, MVP, PPP1R14B, ADSL, APEH, PSMD3, EIF6, CNBP, GNAS, RBM6, MAPRE1, KANSL1, HTATSF1, NUP93, UTP18,
GDPD5, FADD, FUT1, PHOSPHO2-KLHL23, CD58, RAB20, TRIP4, PSMA3, TWF2, DUSP3, CTTN, SPCS1, PSME1, LAGE3, FABP1, SYNE2, DEK, CAPNS1, SMG8, NME1, SACM1L, CDK5RAP1, TES, RNF139, NVL,
CRYZ, EXOSC8, ST13, SUCLG2, NCK2, FBXL12, CAPZA1, DNMT1, SERPINE1, SMARCD2, NIPSNAP1, SAC3D1, SEC61B, PMF1-BGLAP, EIF4EBP1, RBM3, LMAN2L, CLPX, BAX, AK2, BZW2, SCML1, TBC1D8, ATP6AP1, SUV39H1,
OXA1L, CCND3, RNF19A, CHUK, ARFGAP3, MAPK13, FAM50A, CSTF2, CTSH, MRGBP, TXNDC5, CCT3, CD151, CRTC3, SNX4, RPN2, NOL11, SYNM, MANF, MKNK1, GCLM, XRCC6, CHST11, NOL7, LAP3,
HAX1, SOAT2, ITGAV, TMEM109, CRELD2, POLE3, RNASE7, NME2, NQO2, APPL1, LMO2, DSN1, ERLIN1, HADHB, MS4A4A, WNT16, TMED10, CBFB, HACD3, SLC2A4RG, HAMP, GRB2, ABCA5, CERS6, TMEM258,
SNX10, UBA3, PRDX1, TMED7, CEBPD, APOC1, GMFB, MRPS11, CHEK1, MRPL23, ALDH9A1, PSMD7, MRPL9, HSPA5, LSM5, TRIM13, SH3D19, PLIN3, MORF4L1, PLEKHB1, RIC8A, BECN1, MAGT1, PLEKHF2, CCDC93,
DHX15, PSMA4, LOC124907782, POMP, EBLN2, TMEM50A, ITGB2, CYFIP1, TIPIN, CTSA, NES, DCTD, NFKBIA, BANF1, HRAS, SEC61G, CNIH4, SMC3, NEK4, ZWILCH, TXNDC9, FASTKD3, PLK1, TNIP2, ILF2,
RBBP4, NUP43, USP1, ETFB, GOLGA8A, ELOVL2, RAD21, SLC39A1, DCP1A, CLTC, SRPRB, ARHGAP9, SRMS, DHRS11, TMED5, PSMB3, ZNF512B, VMP1, COX6C, NDUFB4, BCL7B, BZW1, SNX11, NUCB2, ASXL1,
NACC2, PKIG, DNAJC15, SNX1, FTH1, ARFIP2, SNF8, TPST2, GINS1, SLC25A32, INHBE, H2AZ2, CHL1, SUMF2, CNOT7, JUN, AK6, UQCRC1, DECR1, REEP5, SLC2A3, DYNLT3, PHB1, MED24, IFT52,
SERINC1, CIB1, PRKCQ, DLGAP3, PRP4K, PPIE, BYSL, GLOD4, TMEM39A, PDF, NR1H3, ESF1, IMPDH2, DNTTIP2, LYRM4, ANXA7, MCTS1, TSNAX, CERK, RWDD3, NPM3, ANKRD40, TTC19, IL32, IRAK1,
ELOF1, TRAPPC4, THOC2, ACP6, LBHD1, HAT1, OPLAH, B4GALT5, XPO1, ZNF302, TBC1D31, HTRA1, NFS1, C1QA, GOLGA6L9, GNG5, FEN1, OIP5, PCID2, MRPS10, MED28, MTHFD2, APOH, TATDN2, SRRD,
PEX26, SPON2, CALM3, HADHA, VAPB, PTPN12, PDIA3, PGK1, NAP1L4, RBM4B, GINS2, CBX3, HNRNPH2, LDHA, SF3A3, TUBB2B, SNX6, NIPSNAP2, ITPRID2, UFM1, P4HB, EED, METTL9, PEPD, CHCHD2,
NONO, HNRNPR, VAMP3, LBR, WDR73, KLHL21, DDX19A, RBM39, DTYMK, JAKMIP2, EIF3J, SLC25A36, TIMM23, GSTM2, SNRPE, SRSF2, ENY2, MRPL37, ARHGDIB, COX17, POMGNT1, LYPLA1, KIF2A, RFXAP, SLC2A14,
RHOA, TACO1, C1GALT1C1, HSD17B11, TPD52L2, MCM3, PPP1R8, CYB5R3, SAMSN1, SSR3, EGFL8, UBE2K, RBFA, FCER1G, HSPD1, IER3, MTMR6, ZNF696, BLM, SLC66A2, LOC124905557, EMC8, MYDGF, HYAL2, FUBP3,
CD226, PSPC1, IPO5, CHMP4B, ZFP36, STIP1, CNGA3, NDN, PRNP, CSE1L, TSPAN3, NDUFA1, HDAC2, BLVRA, ACP2, ZNF432, CDKN2AIP, MEAF6, APOB, ZNF266, ACTR5, BNIP2, FCGR2A, ARL8B, LUC7L3,
RAB11A, ANO10, CEBPB, ABCG5, RFWD3, PTP4A2, RTCA, RSAD1, DCAF6, VAPA, TOR1AIP2, FGL1, DDOST, C5, IDH1, BRIX1, SKIC8, PLOD3, ITIH2, NDUFAF4, UBA2, NANOS3, OGFOD1, TXNDC15, NETO2,
CCL20, GTF2A2, RPS6KB1, PPIC, WDR1, XPNPEP1, EDEM1, TOE1, ARPP19, COG7, ARL6IP5, SNRPC, TMEM177, ATG3, PDIA6, SPG21, MRPS27, CCT6A, SDC2, PIK3R4, TXN2, KIF2C, ADAMDEC1, VAT1, MAIP1,
CDS2, PAICS, YWHAZ, ZNF706, VEGFB, EEF1E1, IGFBP1, TMEM176B, GABPB1, LSM6, MRPS17, GLUL, HMG20B, PCM1, ANXA5, HACD2, LMNB1, S100A10, PRPF3, MYC, IL1B, MIURF, TNFAIP3, CNPY3, PXMP2,
MACROH2A1, SLC39A7, HCLS1, RHOT1, FCGR1A, KHDC4, ZC3H7A, CERS2, QARS1, RNF5, RIOK3, ETFA, MSX1, VKORC1, GFUS, TALDO1, CHSY1, DDX39A, SMN2, AKTIP, NUDT21, PCDHB16, CCNC, UBE2E1, NME6,
HAUS3, EMID1, PPARGC1A, NUP133, SLC35F2, CLPP, DGKH, SYNGR3, CDC42, AGMAT, CAPZB, NECAP2, RPS6KA1, GLT8D1, RCOR3, PRPSAP1, COX7C, MCUR1, PHKB, RABL3, MMP24-AS1-EDEM2, PSMD2, SLC35A5, ID2, PCGF2,
CCDC51, HBEGF, PTPRC, NBPF19, H1-0, PFDN2, FOSL1, TMED2, LASP1, MRPL3, SECISBP2L, FASTKD5, DZANK1, PPP1CB, ERAL1, IGF2BP2, MCFD2, PSMA1, KRT23, TOR1AIP1, NIT2, CD164, DBNDD2, CAPN7, MCL1,
EIF3I, CARM1, SLC39A6, UCHL5, KCNMB4, MAGOHB, CHST7, FKBP9, AAR2, TMA7, CMC2, TM9SF2, CD3D, EN1, DENND5A, LOC128031832, M6PR, TCFL5, JOSD1, FDXR, PEX11B, TIMM13, KDSR, FTO, RRAS2,
VIL1, COMMD3-BMI1, LRRC59
